# K562 VELIPARIB 1ΜM 24H

Organism: Homo sapiens
Source: Enrichr library Sciplex Drug Perturbation Signatures 2025
Set type: genes differentially expressed after treatment with a drug or compound
Resource: https://jaspar.elixir.no/

Up-regulated or higher (500):
SACK1D, GOLM2, SNX9, GABRG3, PCED1B, MACO1, ATXN2, UBE2B, DYRK1A, TMPO, METTL15, VPS54, PTPN7, DNAH8, AKAP8L, MAVS, ATP5MC2, SNU13, PI4KA, TWSG1, AFG2A, SCARB1, SPOP, PIK3CA, SEC14L1,
CHD9, RCC1, CRPPA, SQSTM1, FBXO42, CENPF, PANK2, NLK, FHIT, CRADD, TRIP11, MPHOSPH9, RYBP, KCNK5, CAMK2G, RAPGEF1, UBE4B, SPG7, USP4, PANK3, MTPN, ELP4, DNAJB14, PRKACB, NDUFA5,
STAT3, DOCK9, NOP58, EPB41, USP34, RAB8B, STAU2, RAB31, UGCG, LYRM4, RBM10, FAM3C, SYNCRIP, GRAP2, INPP4A, KIF21A, ERBIN, CTSB, XPO4, NUFIP2, SLC35E1, ST3GAL2, IARS1, EXOC6B, MOB1B,
GIPR, CCT8, MYH10, CYFIP1, PPP1R12B, SMG1, HERC1, CATSPERB, ABCC4, EPS15, FAM78A, SLCO2B1, MASTL, RLF, TRAF3, GGA3, ACIN1, LAMP2, ATP1B3, ROBO2, HBS1L, DHX29, STAT5B, BTF3L4, ARID3B,
UBXN7, NUP153, MAPK6, APPBP2, SLC44A4, ARHGAP24, RAB8A, RINT1, TRPV2, NDUFA1, STXBP5, PPP1R8, TPM4, SMYD4, RPRD1A, ANK3, DNAJC1, PPM1E, MLLT10, COPB1, UBE3C, PPP1R9B, DTWD1, HPCAL1, CDK5RAP2,
SPIRE1, PDE11A, PHACTR4, LUC7L, BAG2, GOLPH3, ANO6, NIPBL, STRN, CDK19, KPNA6, MAPK8, PPP4C, KLHL27, TM7SF3, AFF1, PACS1, SFPQ, CAVIN1, MAP4K5, TK1, PARP6, SLC25A21, LATS1, MED13L,
NSMAF, ADNP2, RRP36, ZNF124, PPP2R5A, KLF16, GOSR1, CAPZA1, SIPA1L1, RNF10, TTI1, TBC1D32, ACAP2, FRMD4A, VAPB, LPIN2, SLC6A8, SEC11A, BMP2K, RSBN1L, RSRP1, JMJD1C, DPP9, RABGAP1L, SAMD8,
KDM2A, TTC27, HIPK2, HMGB1, SFMBT2, PLD3, FRS2, CXXC5, PRKCB, NR6A1, LYPLA1, PPIL2, SUZ12, DNA2, LPGAT1, ARL8B, ANGPT1, MAP3K1, MTHFR, PIK3CB, VPS41, TFRC, FDPS, MUSK, TUBA1B,
PTH2R, EDEM1, DPP3, POLE2, CLOCK, BCL2L13, PPP6R2, ZC3HAV1, MAML2, BTAF1, CSPP1, SNX6, SLC35B3, ARID1A, BCAP29, ZRANB2, LRBA, ZCCHC7, AK1, CLCN3, CNOT6, ADAM17, GDF15, LCORL, QSER1,
KDM4C, ZMYM4, TLK2, CCNT1, USP14, P4HA1, NRDC, AZIN1, NDUFV3, AK8, ASXL1, PRELID2, CUX1, FANCA, HMBOX1, XPO1, UPF2, EEA1, ATF7IP2, YWHAZ, CSNK1A1, RPS11, BTRC, FOXJ3, FER,
CBFB, G3BP1, ILF3, SHQ1, PRMT2, IMMP2L, PARPBP, FNBP4, ASCC3, DLAT, SIMC1, CDH12, DENND1A, LRCH3, ARIH1, GDNF, INO80, GRID1, HELZ, SOS1, PIAS1, TBCD, CRKL, FAM117B, SNX8,
ABCA3, PTPN12, DCAF7, KIF18A, GLG1, ATM, YEATS2, LONP1, MORF4L2, SMURF2, UBQLN1, CYTH1, RBCK1, ZNF394, APLP2, EVI5, LTAP1, CENPU, BCL6, HLA-E, MBNL2, AVL9, HNRNPC, NT5C3A, SLC37A3,
SIDT2, DDX6, CALM2, PKN2, CELF1, LYL1, CNTNAP2, GALK2, RICTOR, ST7L, MARCHF3, RPL3, GRIN2D, SRSF4, ATP2A2, DDX17, USO1, DNM2, RSF1, AMFR, UBA2, IGF2BP3, SPTA1, MAU2, ABO,
PPP2R2D, CDC27, AGAP6, TSC22D2, OLA1, FKBP5, EXPH5, HEATR5A, RBM6, TGFB1, ACTG1, ORAI2, PBK, STRBP, CMIP, TAF1D, NUP214, NCOA6, WBP1L, ARHGAP5, SLC2A13, BCLAF1, MSI2, BTBD1, PLAGL1,
MON2, CD2AP, PPHLN1, GPC6, ZNF146, MTDH, VKORC1L1, CPQ, PHGDH, CLIP2, KIF2C, CTSS, NFATC3, TERF2IP, FARS2, ZNF407, RIPK1, GLE1, BRIP1, XRN1, TUBB6, ZFAND6, RDH11, IGF2R, ANXA7,
OAZ2, PSTPIP2, NUP35, CALN1, WDR62, SEPTIN11, ANAPC10, HOOK2, RNF24, TTC28, CHCHD3, HS2ST1, INTS9, PPP4R3A, CHD6, TTC17, ADH5, STXBP4, PPP4R1, NSD2, SLC25A37, FAM193A, EIF4E, LEPROT, CPPED1,
PTK2B, FBXO9, MACROD1, TCF12, SLC5A3, RSRC2, OSBPL3, VPS13B, PDPK1, FAM13A, CWC22, GNB1, SNRPA1, TSEN2, IFNAR2, CAPN7, ZNF566, PRP4K, ZNF398, SLC38A2, TTBK2, ABCA7, LDLR, ZMYND8, RAB3GAP2,
BLTP2, HNRNPUL1, PAFAH1B1, FKBP11, SMC4, TBK1, GIT2, MRPL4, RAPGEF2, ABCC10, BCR, ADNP, ARFGEF2, RPS3, MAX, XIAP, BABAM2, RFX7, ZKSCAN1, CMC4, KATNA1, STAU1, ANKLE2, TTC3, APOE,
PHIP, PDE8A, TRIM33, YIF1B, LMAN1, ZFAND3, DDX55, POFUT4, EIF2S1, SIK3, ZNF821, QPRT, TXLNG, SMAP2, GTSF1, SPAG9, TUBB, SFSWAP, CEP290, PDIA4, PIP5K1B, GOLGA2, CDC42BPA, ELAVL1, KDM5B,
PRAME, AARS1, ARL15, CTDSPL, PTGES3, ADGRL1, KLHL20, STK38, TXNIP, LRP6, GNAQ, ESRRB, DYM, PTBP3, WIPF2, RPS19, ARID4B, CENPP, PDS5A, HECTD4, CDR2, CMC2, THOC2, FAR1, MKI67

Down-regulated or lower (500):
AAK1, ABCC5, ABCF1, ABHD18, ABHD2, ABL2, ACACA, ACBD3, ACLY, ACO2, ACSL3, ACSS2, ACTN4, ACTR2, ADAMTS3, ADD1, ADGRE2, ADGRV1, AEBP2, AGO1, AIG1, AIMP1, AKAP9, ALDH1A2, ANAPC16,
ANK1, ANKIB1, ANKRD17, ANO10, ANP32B, ANTXR2, AP2M1, AP3B1, ARGLU1, ARHGAP21, ARHGAP6, ARL5A, ASAP1, ASCC2, ASPH, ASPM, ATAD2, ATIC, ATP2C1, ATP5MF, ATP6V0A1, ATP7B, ATP9B, ATXN7, BAZ2B,
BBX, BLTP1, BRAF, BRI3BP, BTBD7, CALR, CALU, CANX, CASK, CBX5, CCDC47, CCDC57, CCDC88A, CCND3, CCT2, CCT3, CCT4, CCT6A, CDC123, CDC14A, CDC42, CDK12, CELF2, CEP192, CEP295,
CEP85, CEPT1, CERS6, CFAP20DC, CHD4, CHD8, CHEK2, CLASP1, CMC1, CMTM4, CMTR1, CNOT10, CNPY2, COA1, COMMD10, COMT, CORO2A, CPED1, CPSF3, CR1L, CRLS1, CSDE1, CSTPP1, CTBP2, CTSC,
CTSD, CWC27, CYB561, D2HGDH, DAPK1, DARS1, DCAF1, DCAF6, DCP2, DDI2, DDOST, DHX15, DHX30, DIAPH1, DIAPH3, DIP2B, DMD, DNAJC11, DNAJC2, DNAJC3, DNAJC5, DNM1, DOCK11, DROSHA, DST,
DSTN, ECE1, ECSIT, EGR1, EIF3B, EIF4EBP2, EIF4G1, EIF4G3, ELAPOR2, ELF2, ELOC, ENO1, ERCC6, ERI3, EXOC4, EXT1, FAF1, FAM13B, FAM178B, FBL, FBXL13, FBXL5, FBXO17, FBXW7, FDFT1,
FGGY, FLNA, FLT1, FLVCR1, FMNL3, FNDC3A, FUBP1, FYCO1, GALNTL6, GAPDH, GART, GATA1, GCC2, GCLM, GIGYF2, GLUL, GLYR1, GMPR, GOLPH3L, GPATCH8, GPCPD1, GPHN, GPHRA, GPR158, GRB2,
GSE1, GSTK1, GTF2F2, GULP1, HAT1, HAUS6, HBA1, HBE1, HBG1, HBG2, HCFC1, HERC4, HIP1, HMGA1, HMGCS1, HMMR, HNRNPU, HOMER1, HOXB3, HSP90AB1, HSP90B1, HSPA5, HSPA8, HSPA9, IARS2,
IGF2BP2, IL17RA, IL6ST, ILRUN, IPO7, IQGAP1, IQGAP2, ITGA5, ITGAV, KANSL1, KDM2B, KIDINS220, KLF3, KNTC1, KPNA4, KRT8, KTN1, LAMP1, LARP1, LBR, LIAS, LRIF1, LRP10, LRRFIP2, LTBP4,
LUC7L3, LYRM2, MACF1, MAN1A1, MAP2K1, MAP4K4, MBD5, MBNL1, MBOAT2, MBOAT7, MCF2L2, MCFD2, MCM7, MCM8, MCPH1, MED27, MEIS2, MESD, METAP1, METTL16, METTL8, MGA, MGRN1, MINDY2, MKLN1,
MLXIP, MMS22L, MORC3, MRAP2, MRPL13, MRPS25, MTA3, MTF2, MTFR1, MTMR9, MYH9, MYO19, MYO1D, NACA, NAP1L1, NAV1, NCALD, NCAPG2, NCR3LG1, NDUFB7, NEBL, NEDD4L, NFAT5, NFIX, NGLY1,
NKTR, NLN, NMT1, NPM1, NPTN, NR2F2, NR3C1, NSD3, NUDC, NUMB, NUP98, OGDH, OPA3, OSBPL9, OXR1, PA2G4, PARVB, PCMT1, PCSK7, PDCD6IP, PDE4DIP, PDLIM5, PDPR, PDSS2, PDXDC1,
PHC2, PHC3, PHF12, PHF14, PHKB, PIF1, PIGN, PIK3C2A, PITX1, PKP4, PLCL1, PNPT1, POM121C, POTEF, PPA2, PPARD, PPFIA1, PPP1CA, PPP1R12A, PPP3CA, PPP3CB, PPP4R3B, PPP6R3, PRKAA1, PRKAR2A,
PRKCA, PRKCSH, PRMT3, PRNP, PRPF8, PRRC2B, PSMD14, PSPC1, PUM3, QKI, RAB27A, RAB7A, RABEPK, RACK1, RAI14, RALGDS, RANBP2, RANBP9, RBL2, RCOR1, RHBDD2, RHOA, RHOBTB3, RIPOR3, RNASE12,
RNASE3, RNF130, RNF168, RNF217, RPF2, RPL15, RPL18, RPL19, RPL22, RPL28, RPL29, RPL30, RPL39, RPL7, RPL8, RPL9, RPLP0, RPS12, RPS28, RRM2, RSRC1, RTN3, RUNX1, SACK1A, SAMSN1,
SCAF4, SCAND3, SCFD1, SEC31A, SEMA4B, SEPTIN9, SERP1, SET, SETD5, SETX, SF3A3, SFXN1, SKIC3, SLC16A1, SLC1A5, SLC25A42, SLC2A1, SLC39A6, SLC44A5, SLC6A6, SMAD3, SMC1A, SMIM44, SMYD3, SNAP29,
SON, SPG11, SRGN, SRP72, SRPK1, SRPK2, SRRM1, SRRM2, SSBP2, SSBP3, SSR1, SSRP1, STAMBP, STON2, STRN3, SUCLG2, SUMF2, SUPT3H, SUPT6H, TADA3, TAF15, TAGLN2, TANGO2, TANK, TAOK1,
TBC1D15, TCF3, TEX10, TFB2M, TGOLN2, TIMELESS, TIMP1, TLK1, TMBIM6, TMCO1, TMEM245, TNIK, TNPO1, TNPO2, TOMM20, TOMM70, TOP3A, TPGS2, TPR, TPT1, TRAK1, TRAPPC8, TRAPPC9, TRIM27, TRIP12,
TRMT2B, TTC7B, TTF2, TTLL10, TUBA1C, TUBB4B, TUT4, TXNRD2, UBAC1, UBAC2, UBE2E1, UBE2G1, UBE2K, UBE2L3, UBL4A, UBN1, UBR3, UBR4, UGGT2, UNKL, USP25, USP42, UTRN, VEGFB, VEPH1,
VEZT, VIRMA, VMP1, VPS39, VPS45, WAC, WASF2, WASL, WDR33, WDR4, WNK1, WWC2, WWOX, YJU2B, ZC3H4, ZC3HC1, ZCCHC8, ZFYVE9, ZNF280B, ZNF292, ZNF445, ZNF496, ZNF586, ZNF609, ZNF611
